# S100A13

Organism: Homo sapiens
Source: Harmonizome dataset LINCS L1000 CMAP CRISPR Knockout Consensus Signatures
Set type: gene perturbation
Association: gene-gene associations by differential expression of gene A following perturbation of gene B
Measurement: gene expression by L1000 assay

S100 calcium binding protein A13. The protein encoded by this gene is a member of the S100 family of proteins containing 2 EF-hand calcium-binding motifs. S100 proteins are localized in the cytoplasm and/or nucleus of a wide range of cells, and involved in the regulation of a number of cellular processes such as cell cycle progression and differentiation. S100 genes include at least 13 members which are located as a cluster on chromosome 1q21. This protein is widely expressed in various types of tissues with a high expression level in thyroid gland. In smooth muscle cells, this protein co-expresses with other family members in the nucleus and in stress fibers, suggesting diverse functions in signal transduction. Multiple alternatively spliced transcript variants encoding the same protein have been found for this gene. [provided by RefSeq, Jul 2008] (NCBI Entrez Gene Database, 6284)

Increased expression (249):
MAGEA3, MAGEA12, OLFM4, VCAN, IGFBP5, PHACTR2, CXCL13, FGF13, DUOX2, TSPAN13, CXCL12, EFEMP1, NIBAN1, PHLDA1, MGP, H1-0, CPA3, GPNMB, PRDX2, RHOB, DEPTOR, DHRS2, COL15A1, MT1E, PRKAR2B,
SKIC8, MAMLD1, FKBP1B, TMT1A, ECHDC2, SPOCK1, EGR1, PPARG, TXNDC9, JCHAIN, CCL19, SLC26A3, LGALS1, CEACAM5, RAD23B, MAOA, PAK1, CXCL9, WASHC4, PRSS8, ALDH1A1, DUT, SVIL, APOD, GDE1,
HLA-DQA1, MDFIC, ALDH1A3, MAGEA1, PLK1, NMU, RTL8C, PLCB4, TUBA1A, MT1HL1, CADPS2, SNX10, POSTN, NEBL, COL4A3, GZMK, CCND2, PHYH, IKBKE, PKIG, NLRP2, HPRT1, ARPP19, GNAS, HCLS1,
MT2A, NDUFA5, CHEK2, CILP, H2AX, SFRP1, CCNA2, FHL1, HMGB3, IMPA2, TSPAN6, FEZ1, LIMA1, LGALS13, CCP110, TPD52, CFD, OIP5, BAX, AP1S1, TFF3, NID2, QPCT, PROCR, SPTSSA,
TFPI, JPT1, DLD, NUSAP1, TCF7L2, GINS2, ADAMDEC1, POLE2, TIA1, VPS72, CD36, SHTN1, CCL18, DSCC1, ATP8B4, MAGEB2, CDH3, NUP37, PCP4, PPP1CC, COL5A2, TNC, SSX1, PTPRD, HOPX,
ADAM19, STK39, TFF1, ZNF277, KCNJ16, METRN, IGFBP2, NDN, CD302, THYN1, RPS4Y1, CHPT1, TMEM135, PRKAG1, EIF1AY, PTGER4, WIPI1, SLC46A3, CTSC, DHDDS, CEACAM6, LEFTY1, CDCA4, CCNE2, DNAAF2,
ARL6IP1, SATB2, GSTA4, PTGER3, CCR7, KRT18, MYO5C, LYZ, GSTM1, KLRB1, DNAJC6, UQCRC2, NSMAF, CDH18, MAGEA11, CHKB, DNMT3B, CD70, KIF20A, CD27, NDUFB5, SLC6A8, MLXIP, MGAT2, UBE2N,
EPAS1, GNG10, MT1H, NETO2, PRELID3B, KRT20, LACTB2, GSTM2, SUB1, PTGIS, DAZAP2, LMNB1, AURKB, CLCA1, MFAP2, ANXA3, SRSF1, MRPS28, CEACAM7, ALDH2, RNF167, SNAP23, SEPTIN6, TP53BP1, CLDN4,
APIP, CPD, CNOT8, PRAME, KCNS3, TMEM165, FUCA1, POU2AF1, SMCO4, FABP6, PLN, PLAGL1, SPINK4, MMP12, FABP4, NREP, UGP2, ZBTB10, CHRDL1, HHEX, CSF2RB, LMO3, UBE2D1, MEX3D, COL4A5,
AOX1, SFTPB, SMARCA1, GPD1L, PSMB3, SRSF5, RASAL1, SPARC, MYBL1, DCK, TCF7L1, SULT1B1, KDM5D, FXYD3, ATXN1, UBA3, PDE6D, H2AC25, IFT52, CDS1, CAMK2N1, ATF1, PCLO, MT1X

Decreased expression (250):
SCGB2A1, SCGB1D2, BAMBI, MUC16, BHLHE41, ASS1, AQP3, PODXL, NVL, SOX9, IFI27, SLPI, ENPP1, CHAC1, TSPAN8, DEGS1, CLU, SCGB2A2, ADGRG2, RBM34, MSLN, ADIRF, KLK5, BPHL, KRT17,
PTN, NT5E, BMP2, IL6R, S100A13, FOLR1, VNN1, MX1, ZNF395, KLK7, ESR1, PDGFA, KLK10, GBE1, MAST4, KCTD12, NDRG1, BCAT2, CP, LRRFIP1, ZIC1, CFB, ST3GAL1, ASRGL1, KLK8,
WT1, TM4SF1, ID4, LYPD1, RGL1, CHI3L1, KRT14, CLEC2B, ABCG2, DOK5, MECOM, KRT5, CYP4B1, CRIP1, TMPRSS4, SLC30A1, FTH1, GPM6A, S100A9, COL6A2, CA12, TXN, SIK1, LCN2, MELK,
CRTAC1, TBX2, TIMM22, TNFRSF21, INSM1, AMIGO2, COL1A2, SLC4A4, LY6E, GPER1, CNIH4, IFI44L, SLC7A11, INSR, SOX17, SPON2, ARNT2, CDH11, KIFAP3, IFI44, BRD2, SPRY1, FOXD1, SPOCK2, AQP1,
ANKRD11, ATP2B4, TXLNA, HEATR1, ACAN, PTTG1IP, KLK11, PTGS2, BRD4, STEAP3, EYA2, TRIM29, CSNK1E, CD320, FZD10, MEIS1, EPHA4, CAST, CALML5, COL6A3, SSBP2, OSBPL3, MMP1, ENAH, UCHL1,
KLK6, OVGP1, AGTR1, GBP2, PSMF1, NOTCH3, CYB5R1, MYRF, PPBP, GMPR, CYP26B1, NSG1, WDR26, STEAP1, PRELP, SERPINB2, COL9A2, ABHD6, GAS6, SLC75A1, NEFM, RGS16, IFI16, THBS3, INAVA,
CDH6, ITGB4, CX3CR1, BEX3, RGS3, RNASET2, SLC7A5, CLIC5, RBM47, IVNS1ABP, AHNAK2, SLC1A1, CDC42BPA, ARG1, IER5, SCARA3, RAMP1, PNOC, IL20RA, C14orf132, NKX2-2, HSPA1A, CDC42SE1, NFATC3, FCGBP,
SERPINA1, BCHE, SNAI2, C6orf62, CTBP1, ALPP, CNPY3, MVP, TTR, DENND2D, SLCO3A1, SMAD3, ATP2B1, SAT1, ESF1, TPM2, ALOX5AP, FGFR3, ITPK1, RNASE1, CD300A, SNAP25, SMC1A, S100A11, CAMSAP2,
CALML3, APOM, DDX21, TLE1, PFKFB3, DAPK1, MLLT11, TCIRG1, TNFRSF1B, SLC23A2, FDPS, ATP6V1B1, NBPF10, ARHGEF3, TNFAIP6, SMARCA2, PHIP, EMX2, MTR, PFKP, IFIT3, BTG3, BTN2A1, SLC1A3, NR4A2,
CCT3, NPR1, SSPN, IFI6, NLGN4X, OXTR, LTBP2, VTN, DUSP7, FMOD, MAFG, EML3, THBD, ALDH4A1, MCAM, INA, COL9A1, C5AR1, PCSK1N, NOTCH1, DAXX, ADAR, LAD1, JAG1, KLHL21

Link: https://ncbi.nlm.nih.gov/gene/6284
